Gene list: CPC006 MCF7 24H-arp 101-10.0
Species: Homo sapiens
Database: Enrichr library LINCS L1000 Chem Pert
Set type: genes differentially expressed after treatment with a drug or compound
Resource: https://clue.io/

Up-regulated or higher (299):
C11ORF48, FAM13B, FOS, ARG2, OTOF, AKIRIN2-AS1, POLE2, COL4A6, ANKRD17, CREB1, ZNF287, AIMP2, PKP3, ACP1, DYNC2LI1, COLGALT2, ATPAF2, HOMER2, CPED1, ENSA, CZIB, NPRL2, JPT2, ATP1A1, CREBL2,
ZC3H7B, ARID4B, FOXC2, CDH15, FBXW10B, HLF, MELK, MIA2, ASB4, FAM149B1, ZSCAN5A, GREM2, SLC29A1, IKBKB, ANP32A, INHBE, CSN1S1, KIF15, COQ8B, AMACR, PLCE1, FOXF1, ACAP1, CROCC, ERBIN,
PDLIM1, EIF5, CHPF2, CEP76, ADH1B, UBE2C, URI1, BAHCC1, GABRB3, SYNGR3, ARHGAP33, EFNB1, FABP1, CD81, AMDHD2, GYG1, CEP135, AP2S1, IGHM, CFH, CCDC144A, C5, CEP104, ASMTL, PLSCR2,
FAAP100, CACNA1D, TPM1, CDHR1, CALM3, NCK1, IGF1R, NABP1, AKR1B1, TAF1A, EIF6, HCRTR2, FOXE1, CFLAR, CHN2, ACP2, TMEM39B, EDEM3, CRCP, SLC25A13, PLS1, PPARG, CACNA2D3, EN1, FCER1G,
CD244, KNL1, AGGF1, ENDOU, PTK2B, GSTT1, DNMT3L, CCR3, BCL10, PRR5, TLCD3A, DPYSL3, LAP3, FGF5, CCL25, ADCYAP1, UBQLN2, ACAN, COL8A2, TANK, HSPA13, ACTG1, KLHL21, MAP3K7, DCAF10,
EPOR, YJU2, DPM2, AKR1A1, HDGFL3, CNPY2, HSPH1, VWA7, ANKRD12, ENTPD1, SNX6, CPSF6, ACLY, ATG9A, MVB12B, CDH3, CAPRIN1, ATP11B, GDI2, BHMT, ERMP1, MAIP1, BACE1, RTCB, TRMO,
FAM20B, TIGAR, RERE, FOXJ2, CORIN, GCFC2, FDFT1, DGLUCY, LOXL1, APOE, SH3BP5, HNRNPH2, FGD1, COX16, ERLIN1, CHST5, ZXDB, CHEK1, CARMIL1, AMT, RALBP1, MAU2, FKSG49, BCKDK, RNF34,
C1orf56, ARHGAP35, ALDH7A1, AMZ2, CBLL1, TBC1D1, OVOL1, CD40, CAV3, CEP68, ACVR1B, CPD, FOXRED2, COPS2, REEP5, IKBKE, GPRASP1, DCK, BAP1, LMO4, IGFALS, ITGB1, APBB2, ABCA1, MBNL2,
NPC1, ETV2, H2BC21, ZXDC, ELAVL1, KCNF1, SIRT3, APOO, ITGA4, CACNG5, ADAM28, AP3D1, AIF1, GAPVD1, FTSJ1, CHRNA9, APEH, HCG9, RAD50, EZH1, DICER1, FAIM, DGCR11, HBEGF, HMBS,
EIF2S2, CYLD, ACTN2, GTF2H3, IAPP, CTNS, NPAS1, HPRT1, CFHR4, BIRC2, DTL, NET1, ARHGEF3, CACNA2D2, ABCA5, ADH5, EXOSC8, PAX4, ETV5, ZSWIM1, REG1CP, CAV2, ALDOB, HDAC1, CHMP1B,
CRTAP, CLDN7, DAG1, BTF3P11, DYNLT1, HNF4G, PWP1, RPA2, AK2, DNAJB1, AASS, AGO2, PCK2, CACNG4, SNHG20, UNC93B1, HSD17B11, CNTN1, NXT1, AKR1C2, CYB5A, FSCN1, ATP6V1C1, HEMK1, ASRGL1,
CLN3, GPR22, AHSG, EIF3M, IRS4, CYP2J2, SPEN, CELSR2, MPC2, EPN2, FRS3, CCNG2, DAZAP2, ATP6AP2, TKFC, SSBP2, ATP5F1C, CCR9, ADAMTS5, EGF, BHLHE40, EP300, ATP2B1, ZWINT

Down-regulated or lower (243):
NVL, PMS2P3, APOA1, NRTN, DLAT, FH, GUCY1A2, GABRG2, CLSTN1, CTNNA1, CAPN9, ADGRA2, GPATCH3, IL1R1, CDHR5, CES3, ARMC8, APRT, CACNG1, BCL6, ARHGAP26, RALA, CD84, ASTN1, HPCAL4,
FLJ11292, BTN3A1, HSP90AA1, PEX11A, MBTPS1, AKAP17A, HDLBP, CALR, AKTIP, ADGRB3, CTSE, WIPF2, LBR, ARL1, DEGS1, TCFL5, ANAPC5, DNAJA2, SATB1, CD164, EGFR, ASB1, POP4, CYP1A1, PIGF,
WBP1L, SRC, PAFAH1B1, CXCL2, FERMT2, OXCT1, CYP2C9, MYO10, CD7, ATP8B4, ARL6IP4, GAS7, HMMR, ZSCAN12, AAGAB, GRIN1, DDX47, BAG3, IGFBP1, MYL9, GULP1, ZC2HC1C, MSH6, HNRNPC, AMD1,
BACH1, DUSP14, CDC16, APBB2, PUM2, DNAJB5, FOLH1, ILF2, NOTCH1, CDC25A, SLC2A9, BABAM2, CD3G, PLEKHJ1, PRUNE1, TIMM17B, KRTAP9-9, IL27RA, ACTB, ADGRE3, CAPNS1, ARMCX6, GML, CPNE3, ATP6V1D,
GNPAT, RAB31, ZDHHC6, CMPK1, ALAD, ESRRA, CADM4, ALDH6A1, AGER, ANKRD27, FUT2, RAB27A, PSMB10, GAL, PPIA, GRK3, CMA1, STAT5B, PCM1, GFI1B, ANKHD1, ATIC, ARHGAP1, AMELY, DNAJC1,
CCL8, TRAPPC6A, APPBP2, PTPN21, TIMM10B, ZNF451, ELAVL1, HTR5A, GK, GPR161, AGXT, FAM120A, PTPRC, WASF3, CAPRIN1, CD86, ASB8, DPY19L2P2, FLAD1, COPB2, CREBBP, FBXW4P1, KIFBP, H2AC6, LAGE3,
CIAPIN1, COL5A1, ANKLE2, CYP3A43, DAXX, OR10J1, CRK, H2AC4, CDK16, COPS8, GPM6A, PLXND1, ZSCAN16, ETAA1, BCAR3, DNAJC4, COL4A6, ATP5PB, GPX7, BBIP1, FKBP1A, CTTN, AFM, MTNR1B, AMH,
KIF14, CACFD1, CD47, H2BC5, JMJD6, CASK, RETREG1, BEX4, CR2, COX7A2, NIBAN1, AHCYL2, ANKRD12, CNOT4, HSD17B12, ACAA1, PHGDH, CSTF1, CDC14B, ELP4, TOR1A, FAM182B, LSR, CXCR1, ACTR5,
CCL5, ITIH3, TRAM2, IARS2, DUSP3, MEST, TGFBR2, DOT1L, CAPN3, ADAM5, CASP7, CACNG2, UBE2L6, TEDC2, FZD9, PAK6, LRRC41, ALDOC, FRS2, CD4, IKBKE, DLX4, NENF, CDH18, FXYD3,
HLA-DPA1, ATP9A, IGF2R, MACF1, CRYBB1, GPR88, B4GALT7, DLK2, COX7B, DDX27, CLEC5A, APAF1, DCAKD, NRSN2, UBR5, SACK1E, KNG1, CRISP3
